Organism: Homo sapiens
Source: Harmonizome dataset LINCS L1000 CMAP CRISPR Knockout Consensus Signatures
Set type: gene perturbation
Association: gene-gene associations by differential expression of gene A following perturbation of gene B
Measurement: gene expression by L1000 assay

Increased expression (250):
RGS1, TSPYL5, SELL, CXCL12, LTF, ANO10, ARID4A, EGR3, SRPX, BCL2A1, PITX3, SRGN, LXN, ARMCX1, ATF3, JMJD6, PLAT, MT1X, LGALS13, ALCAM, MT1HL1, IKBKE, OXTR, TFF1, MT1F,
LRIG1, LY75, LY96, HBD, PRKCQ, PLAUR, PRKCA, BEX4, MX1, KRT7, ARMCX2, SNCA, CLIC5, CD48, CD3D, ICAM2, GPR183, PUF60, TNFAIP3, FAM171A1, TFPI2, MT1H, TIMM9, TRIM22, C3,
PDE4B, CA2, SFRP1, BTG2, CXCL8, PPP1R15A, LSM5, MT1G, ITK, ITGB3, CSF2RB, FABP4, GABRP, CMPK1, TNIK, CHI3L1, CLDN8, MYO1C, SLC4A4, MDK, LCN2, FOSL2, PADI2, TNFSF10, CXCL1,
STAT1, CEP15, GAS1, DDX11, CYP1B1, POSTN, IFI27, IL15, MT2A, RGS10, GYPC, PDZK1IP1, HCLS1, MT1M, SERPINA1, VEGFC, OPTN, SLC1A1, SCG5, SCGB2A1, SOX11, SAMSN1, PRUNE2, FHIT, TICAM1,
VAPB, TCN1, MMP9, LBH, MAL, PSMB9, CXCL5, C1orf54, CAPG, ISG20, FCN1, PLP1, GSAP, ANXA3, DNAJB1, IFI16, MSRB2, HTATIP2, THBD, LCK, CCL20, LCP1, RGCC, CD200, ITGB2,
WT1, STK17A, CFB, FXYD5, BHLHE41, NEBL, NIBAN1, PHLDA2, LMCD1, RCAN1, CTSS, SLC5A6, NEDD9, PRKD1, SOAT1, MSLN, TMOD1, RNF144A, MMP7, CDH2, IFRD1, TFF3, BAMBI, AREG, CD74,
FZD1, SP100, TAC1, SLC22A4, HBEGF, DUSP2, IER3, NQO1, CNIH3, WIPI1, AKT3, CMAHP, DEPTOR, CDH6, VIM, GBP1, FYB1, NEU1, PLCB1, INHBA, GPR137B, SLC35A3, THBS1, PLGRKT, LYPD1,
ADAMDEC1, EMX2, ICOS, ELAPOR1, EREG, M6PR, STUB1, AHSP, NR4A2, RARRES1, BMP7, CTSB, SCGB2A2, CD69, BTG3, MFAP5, NRIP3, VCAN, GPD1L, ALOX5AP, ARHGAP15, MYB, FZD6, NSG1, LYZ,
DOK5, RIPK2, PTDSS1, GPC4, CCL5, ANXA1, ITGA4, HTRA1, FCER1A, VAMP5, CHI3L2, MVP, C5AR1, CXCL6, GDF15, CD59, TMEM231, SLC4A1, PIP4K2A, SP110, PTPRM, CD53, HERC6, MMP8, GPX7,
RUVBL1, IL32, DLK1, PPIF, CCR7, CD86, NGRN, TTC19, MT1E, ESR1, SVIL, MBD1, MYBPC1, BIRC3, GMPR, VWA5A, TBC1D4, NNMT, NXT1, PITPNC1, CD27, JCHAIN, UBE2L6, PLEK, CNIH1

Decreased expression (249):
GAPDH, MAP7, FGFR3, NEAT1, LPCAT1, CASP2, IGF2BP3, NDRG1, CBX1, CLEC3B, SELENOP, ELN, S100A2, NUSAP1, EIF2S3, TIMP3, PERP, TPSAB1, CGA, ADIRF, TXNIP, TENT4A, CASP10, CP, AKR1C1,
NBPF10, KRT17, FOXF2, COL6A2, FRZB, SDC2, F13A1, SNX11, NUTF2, CEACAM6, C4BPA, TPD52, CPT1A, SLC38A1, HMGB1, HIRA, TCF4, PPL, CFD, SFN, AEBP1, ZNF395, MTCL1, GRK2, CYP26B1,
DCLK1, IGHMBP2, ALDH3A2, DDAH1, WSB1, SNX7, EIF4G1, EZR, COMP, GLUL, PLA2G2A, CYB5R3, TBL1X, CPS1, IGFBP5, COL6A1, SPINK2, ANGPTL2, FBLN1, SKP2, IMPA2, DKFZP586I1420, CDA, DSP, SPINK1,
HNRNPL, GSTA1, AKR1C2, OLFM1, SERPINB5, CD99, SLC6A8, SCD, ZNF160, SLC29A1, RNASE1, RAMP1, FBLN2, PRDX2, EFHD1, PRR11, TTR, NR2F1, RXRA, ZNF721, CHKA, CRLF1, RACGAP1, COLEC12, WASL,
LAMA5, SPRR1B, HACD3, CCNG2, CALD1, PAX6, SPRR1A, LUC7L3, CPE, C4BPB, HOPX, TFPI, FXYD1, HMGB3, PAPSS1, SOWAHC, MAGEA3, PNN, DHFR, PGAM1, SEPTIN10, SLC6A3, HOXC6, SFTPB, TENT5A,
PCGF3, HAUS2, TYMS, NFATC3, MYCBP, ACD, SPRR3, OGT, GLO1, SLC75A1, FBXW12, KIF14, MFAP4, CTTN, SUZ12, SRSF1, RBBP4, NSD2, CBX6, ETS1, HILPDA, FAM3C, RASL12, PNISR, PHF10,
MEST, COXFA4L2, WFDC1, INSR, HEATR1, SERPINA5, CERK, KRT16, SLC16A6, BRD2, STK39, KRT6A, POLR2J2, ZDHHC11, TIMELESS, MAEA, DAAM2, AKR1C3, ANXA10, IGFBP6, DKK1, CXCL14, SCGN, LIMCH1, SCRG1,
DPYSL2, RHOBTB3, TMEM259, GNA11, CLU, CHKB, PAX5, ATP5ME, OTUB1, FASN, ARHGAP29, ITM2B, IGFBP1, STT3A, MID1, GTF2H2B, NOTCH2NLA, PTMA, SPRR2B, SLC37A4, PCSK6, CYP2C8, CDK5RAP3, AP3S1, ID2,
SLBP, RBPJ, ADCY9, SDHAP1, BEX1, PLEC, CLEC2B, CCL13, BHMT2, ENPP2, HK2, MMP2, IPO13, PDCD6, KLF13, ESPL1, RCAN2, EFR3A, AURKA, ACKR3, MTSS1, CDKN2A, SYT1, YBX3, PAXIP1,
PSD3, PPFIA1, TMSB15A, NIPBL, CAMKK2, GAS2L1, GLTP, HIC2, PDGFRB, TMEM106C, VCL, PON3, CTBP2, MAGEB2, NDNF, ADD1, SULT2A1, ABCA2, PLEKHM1, RBX1, FST, COL5A2, SREBF1, GOLGA8A

Gene list: TAP2
transporter 2, ATP-binding cassette, sub-family B (MDR/TAP). The membrane-associated protein encoded by this gene is a member of the superfamily of ATP-binding cassette (ABC) transporters. ABC proteins transport various molecules across extra- and intra-cellular membranes. ABC genes are divided into seven distinct subfamilies (ABC1, MDR/TAP, MRP, ALD, OABP, GCN20, White). This protein is a member of the MDR/TAP subfamily. Members of the MDR/TAP subfamily are involved in multidrug resistance. This gene is located 7 kb telomeric to gene family member ABCB2. The protein encoded by this gene is involved in antigen presentation. This protein forms a heterodimer with ABCB2 in order to transport peptides from the cytoplasm to the endoplasmic reticulum. Mutations in this gene may be associated with ankylosing spondylitis, insulin-dependent diabetes mellitus, and celiac disease. Alternative splicing of this gene produces products which differ in peptide selectivity and level of restoration of surface expression of MHC class I molecules. [provided by RefSeq, Feb 2014] (NCBI Entrez Gene Database, 6891)
Link: https://ncbi.nlm.nih.gov/gene/6891
